Organism: Homo sapiens
Source: Harmonizome dataset LINCS L1000 CMAP CRISPR Knockout Consensus Signatures
Set type: gene perturbation
Association: gene-gene associations by differential expression of gene A following perturbation of gene B
Measurement: gene expression by L1000 assay

Increased expression (250):
SSBP2 NFATC3 CXCL14 S100P CXCL12 GNAS NEBL MAP7 PCDH9 AKAP8 CEACAM5 PRUNE2 PCOLCE2 FGF13 CHI3L1 S100A10 ID4 RND3 COG7 FABP4 FHL1 QPCT AKAP12 NPIPB3 PTPRN2
ANK2 FRZB CLTB GRIA2 MMP7 PPP1R3C ZDHHC11 TACSTD2 A2M RRAGD LYZ NTRK2 ECM1 MAF TGFBI GPNMB BMP7 TPD52 PCP4 ACTG2 CRISP3 CHD7 TXLNA SYNM GAL
DYNLL1 FCGBP CRYAB CLIC5 CEACAM6 PEG10 RBMS1 ANGPT1 SLC5A6 FABP5 CLDN3 SORBS1 NFASC MT1X TENT5A HBB CHGB CPE STK26 IGFBP5 AZGP1 MEN1 ITIH5 COL14A1 TLE4
SDC2 GDF15 MKNK2 WASHC4 RNF128 ANXA1 MGP PELI1 PDGFRA DAAM1 HSD17B6 ADH1B HLA-DQA1 TGFBR3 S100A14 HSPA2 HOPX SORBS2 CPA3 CRABP2 SPRY2 TACC2 RNF125 RUBCNL SLC12A2
CCN2 MX1 CA2 DKK3 INSM1 NCAM1 YBX3 AQP3 LCN2 FARP1 AKAP1 PLN MAGI2 RFTN1 LMO3 CHRNA3 ALDH5A1 CEACAM1 CHI3L2 MT1F LGALS4 FABP7 BLNK DUOX2 CYFIP2
SASH1 COL2A1 ESRP2 LCP1 ITM2C POLR2I ATF3 GPRC5A KRT20 GPM6B SOBP DCN IGLL1 ELF5 CRABP1 REG1A TRPS1 LPIN1 WIF1 SRPX TRAF5 P2RX5 NIBAN1 ISG20 SCGB2A2
STAG3 TPD52L1 TSPYL5 RET UCHL1 GABRP CHPT1 INAVA SPINK1 MYBL1 IFRD1 CCNA2 RRS1 TPPP3 MAN1A1 TAC1 EPS8L1 SPINK4 POU2AF1 ABHD2 WIPI1 SMAGP PAM FILIP1L SPOCK1
TCL1A RHBDF1 PCSK1 HSPB8 GUCY1A1 LCK CD36 ADGRG2 NPTX2 FNDC3B LTB KLF4 ACAT2 SPINT1 TRAF3IP2 SETD6 DEFA5 MT2A TM4SF1 ABAT FLRT3 PPFIBP1 CYB5R2 MCL1 PLPP3
COBLL1 IL17RB IL13RA2 CEACAM7 BEX1 SLC27A6 RETREG1 RPS6KA2 CALML3 DCLK1 EPB41L4B AUTS2 PAX5 RHOBTB3 SLC24A3 SCAF4 TCN1 REV3L SNTB2 GATM TUBB6 ZNF91 NPR1 PRKCA LSM5
MUC2 GAREM1 BCAS1 PUF60 NPEPL1 EXPH5 TMEM176B PERP CEBPD CSRP2 CFD GOLGA8H GALNT3 DENND1B CHRDL1 ACTA1 CD44 ADAMTS5 CANX AHNAK2 ESRP1 PCLO ITGA4 PLCB1 CTSE

Decreased expression (250):
WDR7 RRAGA TNFSF10 PTGS2 BST2 PAK1 OXA1L TNFAIP2 TMSB15A NUDT9 ZBTB18 ABCC4 DAPK1 SLC3A1 CXCL9 ELOVL5 CXCL10 EREG KRT17 HLTF NEFH LAPTM4B NAV3 PSPH MS4A6A
KYNU SNAP25 AKAP7 TBC1D9 EHBP1L1 CLGN RERE MAMLD1 STEAP1 SERPINF1 LRRC17 CXCL11 STXBP2 IDO1 JPT2 AKR7A2 IL7R GSTA1 FTH1 SELENOW NKX3-1 IGFBP1 SREBF1 NBL1 ARMCX6
TNFSF4 IKZF1 ALG8 CCK SLC39A6 LTBP2 HSPA13 CD86 RXRA SLC6A8 HSD17B8 EVI2A TRIB2 FLOT1 ZNF532 COMMD3 UAP1 AKR1B1 PRPF4 PAAF1 DUSP2 F2RL1 TMEM14A OLFM1 PXMP2
FADD REC8 RPS5 WFDC2 APOBEC3B CLNS1A DNAJC22 DCXR MSRB2 COL5A1 FAM13A GPX4 AXL S100A2 TGFB1 GAS6 TTC3 AKR1C3 IGFBP4 MAFB DDAH1 GCHFR NUDT11 VEGFA UPK1B
SLA EMP3 CCDC92 ARMCX3 IGF2BP3 STXBP6 NREP SLC7A11 PSMD10 PLAAT4 BSG TSC22D1 PFKL SLPI ITPR3 THAP12 RPA3 ALOX5AP PIP RP2 NPTXR AIM2 TYMP MAGEA3 RPS6KC1
ZCCHC24 P4HTM CLDN1 GBP2 ACSL4 GBP1 TIPRL MICAL2 AP1S2 DGKZ COL18A1 CACNA2D3 TMEM165 VSNL1 SLC17A7 MMP1 PFN2 SLIT2 PRDX4 MEX3D CYTH1 MAGED2 F2R CCR7 MYT1L
TNK2 SLC25A6 SLC37A4 MAPT NID2 TMEM38B CSRP3 TSPO ENPP1 ALDH2 PIR PCGF3 SLC33A1 LRRC15 EFNA1 ECT2 EHHADH CX3CR1 IQGAP2 MECOM EXOC7 TEFM ITGAE SLC7A7 LGALS2
CHD3 CDC42BPB GSTT2 KLK11 GNA11 COPS4 LST1 AMPD3 NTS CTH COMMD8 CSTF3 KIFAP3 NUDT2 AK4 HMGB1 IMPA2 NDUFB5 SFRP4 CD2 LCP2 SBNO2 TMEM126B PKM CHEK2
GSTO1 FGFR3 TFEC TKTL1 TMEM106B ABHD17A SRP54 VWA1 PDZK1 NVL PDLIM4 GSTM3 ADGRE1 OLR1 IER3IP1 PLAU IRAG2 TSPAN6 MYRF CSTF2T FASN AKR1C1 PRRC2A CEBPA KLHDC3
MUC4 ZNHIT3 GAPDH SPRED2 CASP2 FTL CEL LSP1 KIF20A TMEM106C GLG1 SLC30A10 SERPINH1 ZNF189 FECH PIGG MFAP3 ASRGL1 CST3 ANGEL2 ELP4 STX18 HDAC9 PMM1 NFIC

Gene list: IL1R1
interleukin 1 receptor, type I. This gene encodes a cytokine receptor that belongs to the interleukin-1 receptor family. The encoded protein is a receptor for interleukin-1 alpha, interleukin-1 beta, and interleukin-1 receptor antagonist. It is an important mediator involved in many cytokine-induced immune and inflammatory responses. This gene is located in a cluster of related cytokine receptor genes on chromosome 2q12. [provided by RefSeq, Dec 2013] (NCBI Entrez Gene Database, 3554)
Link: https://ncbi.nlm.nih.gov/gene/3554
